Organism: Homo sapiens
Source: Enrichr library LINCS L1000 Chem Pert Consensus Sigs
Set type: genes differentially expressed after treatment with a drug or compound
Resource: https://maayanlab.cloud/sigcom-lincs/#/Download

Up-regulated or higher (246):
GALNT6, AXL, GREB1, FGF13, SPON2, FABP7, HBB, NPTX2, IRF2, HMGB2, P3H2, ZHX2, ERBB3, SEMA3C, RIPK4, SNRPE, DKK3, CCNF, MANSC1, MMP1, PPP1R1A, RNPS1, COLEC12, TMEM158, GTF3A,
ATF1, TMPO, DCN, PON3, ITIH3, AMIGO2, DNAJA3, VTCN1, CALR, NDC80, UGP2, DUSP6, TGIF1, RNASE1, DPYD, RACGAP1, MELK, DLGAP5, KANK1, FIS1, SMARCA2, PLPPR1, MBOAT7, PTGES, GNE,
LARGE1, ARHGAP29, RPS17, TFPI2, PLEKHA5, HPGD, NANOG, PSIP1, SEMA4C, KCNS3, ALDH4A1, SERPINF1, CEMIP, TNFRSF11B, BEX1, SPRY2, MYC, DRAM1, CRYBG1, TIMP1, TMX4, QSOX1, FMO5, TFAP2C, NETO2,
PDGFRL, TRIB2, PTK2, ADGRG6, PCNA, SFTPB, RAB15, HES1, LXN, ELOVL2, POLE2, CD74, APOD, FKBP11, IGFBP4, NT5E, NOTCH2NLA, NUDT11, SERPIND1, PHTF2, LSM5, FUT8, HELLS, EMP2, RELN,
UGT2B28, PRODH, HLA-DQA1, CASD1, DPYSL3, AKR1C3, SFTPA2, ANXA4, LPCAT1, TFPI, DUSP4, KRT15, PYCARD, BCAM, ZWINT, GSPT2, TOP2A, CXCL12, RPS4Y1, FBXO5, YBX3, MTHFD1, THBS2, ALOX15B, DUT,
RFC3, CITED2, GNG11, GINS1, TNFRSF1A, DMD, RAD51AP1, ESR1, TFF3, UGDH, LY6E, G3BP1, IRS2, SPP1, LAMA4, MCM5, PITPNC1, B4GALT5, IGFBP5, WEE1, GATM, ADGRE5, CFI, ZNF638, PLAC8,
RNF128, RGL1, FHL2, AZGP1, NR3C1, EPS8, PLK2, SMAGP, NDRG2, CD55, WDTC1, NRP1, IFI16, WASF1, EIF1AY, FAM3C, ZFP36L1, TNS3, DDAH1, LYZ, PLAT, MX2, EFNB3, ITGB5, CIAO3,
SLC27A3, GYPC, BET1, TGFBI, PDGFD, CADPS2, VCAM1, TSPYL5, C1R, LMO2, AQP3, PDGFC, GLDC, OPN3, CDK14, RRM2, ARMCX1, MCM2, AOX1, SMURF2, MMP7, SEMA5A, CCNB2, SFRP1, CIT,
PRKAR2B, SLC24A3, NRN1, STMN1, C4BPA, IMP3, CDC7, PLAAT4, PEG3, SALL2, HOPX, VAV3, ELOVL6, WT1, ALDH1A3, RIPOR2, DLC1, SPRED2, FGFR1, C2CD5, PCLAF, TST, UGT2B15, SLC38A2, TMX1,
KRT23, FANCL, SOX11, OXTR, DUSP5, KMO, WFDC2, ZNF175, CLEC2B, DPYSL2, STARD13, IFITM3, AHR, ZNF217, ASPM, IGFBP1, CD200, SORBS2, SH3BGRL, LDOC1, CST3

Down-regulated or lower (244):
AAMDC, ABCG2, ACOT7, ADAM12, AGT, AHCYL1, AKAP8L, AKR1B10, ALDOA, AMDHD2, ANKRD11, ANXA3, APLP1, ARMCX3, ASCL1, ASNS, ATF3, ATF4, ATP6AP1, ATP6V1D, ATP6V1G1, BLVRB, BPGM, BRD2, BTG3,
CALML4, CARMIL1, CAST, CBS, CCDC85B, CDA, CDC20, CDK5RAP3, CDKN1A, CEBPG, CETN2, CH25H, CHAC1, CHGA, CHGB, CHPT1, CKB, CLCA2, CLIC3, CLNS1A, CLPB, CLU, COG5, COPB1, CPD,
CPNE1, CRNN, CRYAB, CSRP2, CTSZ, CTTN, CXCL13, CYTIP, DDHD2, DDIT3, DDIT4, DENND1A, DHCR7, DLD, DNAJB2, DNAJC10, DNAJC6, DNM1L, DSP, DSTN, E2F2, EFHD1, EIF4G1, ELN, ENOPH1,
ENTPD1, EPB41L3, EZR, FAH, FAM107A, FAM50A, FAR2, FBXL12, FLNA, FOSL2, FTH1, GJA1, GM2A, GNAI1, GPI, GPM6B, GSTP1, HACD1, HAND1, HIGD1A, HLTF, HOXB6, HRAS, HTATIP2, ID1,
ID3, IFRD1, ITK, JAG1, JMJD6, KDM3A, KIN, KLC1, KLF6, KLF7, KRT1, KRT14, KRT16, KRT17, KRT6A, LAGE3, LAMP3, LAP3, LAPTM4B, LCP1, LRRC32, LRRFIP1, LRRN3, LSS, LTF,
MAGEA1, MAGEA12, MAGEA3, MAGEA6, MAGED2, MAN1C1, MAP1B, MAP1LC3B, MAP7, MICA, MICAL1, MMP12, MSX1, NAA10, NACC2, NADSYN1, NDRG1, NDUFS8, NDUFV1, NEBL, NEFH, NEFM, NELL2, NEU1, NFIL3,
NHERF1, NPC1, NPR3, NTRK2, ORM1, OSBPL1A, PAK1, PALLD, PCK2, PCYOX1, PER1, PGGHG, PGK1, PHGDH, PHKA1, PHYH, PI3, PIR, PITRM1, PLVAP, PLXNA3, PODXL, PPFIA1, PPM1H, PRDX2,
PRKCQ, PRPH, PRSS21, PSAT1, PSMD10, QDPR, QPRT, RAB11FIP1, REEP5, RELB, RGS1, RHCG, RHOA, RIMS3, RPS6KA1, RRS1, S100A7, S100P, SAT1, SCO2, SCPEP1, SCYL2, SELE, SERPINB5, SERPINI1,
SH3TC1, SIRT3, SLA, SLC2A5, SLC39A4, SLC39A6, SLC3A2, SLC7A11, SLC7A7, SNAP25, SPAG1, SPATS2L, SPRR1A, SQSTM1, SRP72, STMN2, STUB1, STXBP2, TALDO1, TCEAL9, TCIM, TCIRG1, TFG, TPD52, TPO,
TRIB3, TRIM36, TRPS1, TSC22D3, TUBB2A, TYMP, UAP1L1, UPF3B, UPP1, UQCRC2, VAT1, VDAC2, VWF, WDR7, WIPI1, XPOT, YWHAZ, ZBED2, ZNF426

Set: A-66
